Set: PPRC1 DEPLETION human GSE14428 sample 123
Species: Homo sapiens
Database: Enrichr library Gene Perturbations from GEO
Study: GSE14428
Set type: genes differentially expressed after knockdown, knockout, mutation or overexpression of the named gene
Resource: http://www.ncbi.nlm.nih.gov/geo/

Up-regulated or higher (233):
RIPOR2, GJA1, SURF4, CCDC167, SPANXD, RPL23A, VSIG10L, ARHGEF10, AK1, CBS, GPC5, PAGE2, OLFML3, SLC7A10, LONRF1, VPS51, PDE6B, LMCD1, SNAI2, ZNF69, CNOT7, ARL5B, GAGE12J, NOP56, MYOF,
NEIL2, DDIT4, SLC1A3, MCRIP1, RDH10, PMFBP1, RPL7, ERRFI1, FAM171A1, AHNAK, ANKS1A, ADAMTS8, ZNF585B, AGPAT5, ST6GALNAC6, PCDHB13, SPANXA2, BRD3, EXD2, FKBP5, PLEKHA7, DDR2, NCOA7, EPYC, TFPI,
LHPP, TM9SF3, SNX5, MAP3K7CL, A2M, PPME1, GEMIN4, PLAC8, RIN2, SENP5, BYSL, TSC22D2, CRK, CFAP300, C12orf57, LAMC3, ATP5PO, RTL3, AFMID, KDM3A, SRPK1, NLN, S100A4, QSOX2, NADSYN1,
FLJ41455, GLOD4, LOX, STK38, MLLT11, SERPINH1, CYP2S1, GLO1, PMPCA, MMS19, PPP3CB, ZXDB, HACD1, ZC3H12B, ZNF277, TIMM22, SLC17A5, PLEKHA1, SRF, RPL13A, YWHAE, CHAF1B, STMN3, GMCL1, FRAT2,
ZRANB1, NSMF, TXNRD1, SPANXC, SERPINB7, NTM, RAB6A, DYNLT3, RABL6, GAGE2B, F2RL2, DHCR7, CDC5L, RCN3, FZD9, RAB40B, RPL7A, AVPI1, OXR1, FDFT1, SLC1A5, BACE2, MAN1B1, CCND1, HKDC1,
NKX2-2, CYP4F11, PDGFRL, OPLAH, MAF, CYP26B1, NLRP2, MYL1, TBC1D23, ERICH1, ZNF83, CTSL, CTH, CCSER2, VPS4B, HSPB3, NOC3L, ZMYM5, G6PD, SLC38A10, OPTN, ARHGAP19, SELENOM, LUM, ZNF485,
PRTFDC1, CDC123, MAP1S, CMKLR2, AKR1C3, IMPA1, CITED2, PCM1, TEAD2, SLC29A2, NAP1L3, RELCH, SLC7A11, C6orf15, DNAJA4, CUTC, ZNF680, SAYSD1, UVRAG, RPL37A, CD2AP, ENG, NECAP2, GABARAPL1, FCHSD2,
INPPL1, HAPLN1, DYSF, TBC1D22B, COL3A1, FKBP1A, PPP1R2, BTAF1, KCTD20, AP1S2, TNFRSF21, PROS1, MFAP5, SH2B3, SNORD15B, SRXN1, INTS10, FST, SMG5, SRPX2, LIPA, SESN3, JAM3, ASS1, NAALAD2,
FAM168A, FHL1, ATAD1, EDIL3, ADISSP, GABRG2, GAGE6, ZNF91, SCG5, P4HA1, LFNG, CCDC62, CRABP2, ZFP82, AAMDC, CRIP2, MXD4, SIL1, FAM107B, PCDHB5, DCBLD1, PPP1R3C, DYNLT2B, SNORD16, CAV1,
COL1A1, PRICKLE4, CLNS1A, VPS26C, ACKR3, NUPR1, IFNAR1, CHD5

Down-regulated or lower (367):
EIF3B, H2AC6, DPY19L2, IL32, H2BC21, MTARC1, SSC4D, CASTOR3P, CD68, SNRPD1, H2BC11, ESM1, EBI3, HHAT, NAA38, MISP, ITGB2, H2AC18, RRP15, PLD5, C19orf33, CRIM1, RGS7, NAPG, RPA3,
TRIP6, PRKCH, ASGR1, BAIAP2L1, ANXA10, TACC1, ARHGDIB, ANGPTL2, ADORA2B, USP14, VSTM1, PDIA6, CLMB, CHST14, NABP2, ZNF672, LRRN4, JAZF1, EIF2AK1, H3C6, ZNF789, SCARA3, LAMA1, SLC25A13, DENND2A,
IRF8, VAMP8, DAGLB, PLPBP, ZZEF1, TSPAN31, SEM1, TCEAL2, F12, CCDC9B, PARP10, METTL26, JOSD1, TOR3A, KNSTRN, HCFC1R1, TSC22D4, LCTL, KRT80, NAMPT, NEFL, KRT34, ABI3, SLC12A9, H2BC5,
RPA1, COL5A2, H4C8, PPP1R35, GPSM3, BORCS6, TOMM22, KIF13B, RAB38, PCSK5, LPXN, HMBOX1, HES6, ENOSF1, KLF2, SH3BP5L, ADTRP, PRAG1, MRPL53, ANXA3, S100A2, MCUB, ERLIN2, H4C5, ID3,
MICAL2, SERPINB1, TRRAP, CCN2, RHBDL3, MC1R, H2BC6, IFI30, LEPROTL1, PUS7, CDCA7L, IGFBP7, H2AC20, H2AC11, TSPAN13, UBE2T, RPL10L, C5orf46, ZNF395, DARS2, FZD1, RHOB, TMEM145, DPY30, TYMSOS,
SMYD3, ZFP30, MEPCE, THOC6, DAW1, SOX13, CLPTM1L, MYLK, COL4A1, MIOS, STXBP6, CYP24A1, AURKB, ABCA13, WWC1, CSK, FZD3, KRT8, THOC1, ACADVL, MYL6B, FRMD5, TNFRSF14, RAC1, NAXD,
TMEM14C, ENC1, ZNF655, AEBP1, IFI44, H2AJ, LAMC2, FCRLB, FSTL1, ITGAE, SRGN, ELP3, LCMT2, CCL26, ESCO2, WDR54, AXIN2, CAPN2, GMNN, SLCO2A1, AP1S1, EXOSC6, RAB15, H3C10, H2AC21,
H4C14, COPZ1, ALOX5AP, SNRNP25, COL22A1, SEPTIN3, AIMP2, SUN1, TGOLN2, PSMC2, PBK, TMEM238, CCDC25, ZPBP, FOXF2, XDH, CSRP1, PI3, ADM, RNMT, TINF2, KRT75, CADM4, LCP1, DDX56,
PCOLCE, CHTF18, GNG11, CLDN1, PNP, GFPT2, KCNH3, ZNHIT1, H4C3, CCDC144NL, GNGT2, TMEM243, EXTL3, EMILIN2, PSTPIP2, SLC27A2, MGAT3, TRIM56, JAG1, ZFAND2A, ADAM9, TGM2, ZDHHC14, H3C11, GATB,
PRRT3, LRRC58, PHLDB2, SLC30A3, ZSCAN21, INAVA, INTS9, TXNIP, CROT, COPS6, SLC25A40, H1-2, ASPM, LRRC4C, PIMREG, ITPKA, DNAJC17, ARPC1A, H4C12, FLRT2, ADGRL2, POP7, IL15, CHRNB1, ZNF106,
FSCN1, SEMA3C, RNPEP, SUGCT, H2BC4, COL8A1, GNB2, CFAP58, TNNC1, KISS1, CTSV, FBN2, GSK3B, GTPBP6, ARHGAP28, SEMA3A, ADAMTS6, TGFBI, ZBED2, MYL10, SERPINE1, RAB20, PIP4K2C, DDHD2, BRF2,
GJC2, RPAIN, H2BC12, TRIM28, KMT5C, SRGAP2, LSM1, FZD10, SDHAF3, PDLIM1, COL4A2, LPCAT1, LAMTOR4, NME4, PDGFC, RINT1, CDH4, CCDC127, GSDMD, FZD4, SARAF, SUSD4, RRM2, ZNF827, SNAPC1,
ADRB2, LYPD1, GLMP, SH3BGRL3, PKIB, PDE1C, PIGQ, PMPCB, CEP152, EPAS1, MARCO, PDCD6, EFNB3, INPP5D, ARMC10, LOC100996324, TNNT1, CDK14, ASH2L, COX17, ANKRD10, RNF167, INPP4B, DCLK1, WNT3A,
GDF15, RAC2, CBX7, IL2RB, CDK6, LRWD1, POLR2J, MIEF1, ARHGEF16, ANTKMT, UBE2M, ABCB1, MIMS1, H3C4, EVA1A, IGFBP5, SAT2, H3C1, LGALSL, ALPL, PAN2, H4C1, NCF2, IER5, PADI4,
DCTN6, FAM133B, DMKN, ITPR3, EPHB1, BRI3, IGFBP6, ATP5MF, CEP192, CLDN15, SYTL3, GLI3, KLK6, TBC1D2, LOC100505715, LETM2, NPPB
